Set: Class Gata3 Reprograms Gain GSE99479 8
Species: Homo sapiens
Database: Enrichr library RNAseq Automatic GEO Signatures Human
Study: GSE99479
Set type: genes differentially expressed between conditions of a GEO RNA-seq study

Up-regulated or higher (250):
AARS1, ACSL1, ACTA2, ALCAM, ALDH1L2, ANK2, ANKRD22, ANTXR1, ANXA1, ARF3, ARHGDIB, ARHGEF37, ARMCX1, ATP5F1B, ATXN1L, ATXN7L3B, AZGP1, AZGP1P1, BACE2, BCAS1, BDKRB2, BEND7, BST2, BTG1, C1orf21,
CACNA2D1, CACNG4, CALD1, CAMK2N1, CCDC88A, CCN1, CD109, CD36, CDC42EP3, CDH1, CDH3, CDK2AP1, CEMIP2, CFDP1, CKAP4, CLDN1, CLEC3A, CLIC6, COL12A1, COL4A6, COL5A2, COTL1, COX4I1, CPVL, CRISP3,
CYFIP2, CYP4X1, DCTN2, DERA, DHX38, DIP2B, DKK1, DLG5, DMD, DNAJC22, DRAM1, DTX3L, DTX4, DYNLT3, E2F4, EFNB2, EIF4B, ELAPOR2, ELOVL4, ELOVL5, ELOVL6, EMB, ENDOD1, EPS8, ESRP2,
F2RL1, FBXO32, FHOD1, FKBP10, FKBP5, FLNA, FSTL1, FXYD3, FXYD5, GAGE12F, GAGE12G, GFRA1, GINS2, GLB1L2, GLG1, GLT8D2, GNPTAB, GPNMB, GPRC5A, GRAMD2A, GSE1, HEG1, HELZ2, HIP1R, HK2,
HLA-B, HLA-C, HLA-E, HNRNPA1, HSP90B1, IFI27, IFI6, IFIT2, IFIT3, IFITM1, IGF2, IGF2BP2, IRF9, IST1, ITGA10, KARS1, KCNMB4, KCNS3, KLRG2, KRT80, L1CAM, LAMP3, LETMD1, LGALS3BP, LHFPL6,
MAGEA1, MAN1A1, MAN2A1, MAPT, MCAM, MGLL, MGST1, MLEC, MMP16, MSRB3, MT2A, MTHFD1L, MX1, MYC, MYO1B, NABP1, NACA, NAP1L1, NIP7, NOB1, NR2C1, NUP37, NUTF2, OAS2, OAS3,
OASL, ODC1, PA2G4, PADI3, PAMR1, PARP14, PARP9, PDPR, PHAF1, PHLPP2, PIK3R1, PIP, PLXNA1, POF1B, PRCP, PRNP, PRSS23, PSAT1, PSMB8, PSMD7, PTPRJ, PWWP3B, PXN, QSOX1, RARG,
RBMS2, RCN1, RFC5, RFWD3, RHOQ, RIMS4, RNF145, RP11-382A20.3, RPL13, RPL6, RPS26, RUNX1, SAMD4A, SCARB1, SCUBE2, SDC1, SDC2, SERPINA1, SF3B3, SH3KBP1, SHMT2, SIPA1L2, SKAP2, SLC12A6, SLC22A23,
SLC25A3, SLC38A1, SLC38A2, SLC3A2, SLC7A2, SLC7A5, SLC7A6, SLFN12, SNRPF, SPINK13, SPINK5, STEAP1, STRAP, SULF2, SUSD5, SYTL2, TAP1, TAP2, TEX13C, TFAP2B, TFCP2, TIMELESS, TIMP2, TINCR, TMBIM6,
TMEM40, TMOD2, TMTC2, TP53I3, TRIM14, TRIM29, TUBA1A, TUBA1B, TUBA4A, UBE2L6, UBE2N, UGT3A2, UNC13D, UNG, USP15, UTP20, UTP4, VCAN, VDR, VTCN1, WLS, XK, ZDHHC7, ZNF512, ZNRF1

Down-regulated or lower (250):
ABAT, ABCA12, ABCA3, ABCB10, ACBD3, ACSS1, ADAMTS15, ADCY1, ADGRB2, ADRA2A, AGR2, AGR3, AKNA, AMIGO2, ANKRD10, ANXA6, ANXA9, AP1S2, APBB2, AR, ARFIP2, ARGLU1, ARV1, ASS1, B3GALNT1,
BAMBI, BARD1, BROX, BTBD6, C5orf24, CA12, CADM1, CAP2, CAPN1, CAPN2, CCDC85A, CCDC9B, CCL28, CD24, CDC16, CDC20B, CDH10, CERS2, CERS6, CGGBP1, CHAMP1, CHMP2B, CLN3, CLU, CRABP2,
CRAT, CREB3L4, CREBZF, CTSB, CUL4A, CXCL12, CYB5A, CYP2T1P, DHRS13, DNAJA4, DNAJC3, DRC9, DSTN, DUSP4, ECT2, EDARADD, EHHADH, ELOVL2, ENAH, ERGIC1, ERO1B, ESR1, EXOC8, FAM111A, FAM204A,
FARP1, FHL2, FLNB, FLOT1, FN3K, FOXJ1, FOXRED2, FTL, GALC, GASK1A, GATA3, GBA1, GGPS1, GJA1, GLUL, GNA13, GNB4, GNPAT, GPR137B, GPR158, GPR180, GRIK4, H3-3A, H4C8, HACD3,
HDGF, HEXA, HFE, HMGCS1, HS6ST3, IARS2, IFT80, IGFBP4, IGFBP5, IRF2BP2, ITPKB, ITPRIPL2, JAK1, KCNK2, KCNK6, KCNMA1, KCTD3, KCTD7, KDM7A, KIAA0040, KIF13A, KIF13B, KLHL13, L3MBTL3, LAMC1,
LAMP1, LAMTOR2, LARGE1, LASP1, LDHB, LEPR, LGALS8, LIPH, LIX1L, LMX1B, LRIG1, LRRN3, LTAP1, LUC7L3, MAGED2, MAP1A, MAP6D1, MARCHF8, MECOM, MKX, MRPS21, MUC1, MYB, MYRIP, NBPF15,
NCAM2, NCMAP, NDFIP2, NDN, NEU1, NKAIN1, NMNAT2, NPEPPS, NPNT, NRCAM, NSL1, NXPH3, OSGIN2, PAK2, PAPSS2, PBX1, PCCA, PDZK1, PEX11B, PGR, PLCE1, PMVK, PPARGC1A, PPP1R2, PPP1R3B,
PPP2R2C, PPP2R5A, PPP3CB, PREX1, PRPF3, PTGER4, PTP4A2, PTPN14, PYGO2, RAB18, RAB29, RAB30, RAB3D, RABEP1, RAP2A, RAP2C, RBM26, RIPOR3, RMI1, RNF128, RPS6KC1, SATB1, SCARA3, SCIN, SELENBP1,
SEPHS2, SERTAD4, SFXN2, SGMS2, SLC20A1, SLC47A1, SLC50A1, SLC7A8, SMC4, SMYD2, SNAP23, SNAPC3, SPIN4, SPOCD1, SPTSSB, SRARP, SREK1, SRP9, SSTR2, ST13, STK24, SUSD3, TCEA3, TDRD5, TFDP1,
TFRC, TGFB3, THSD4, TM9SF2, TMTC4, TNIK, TOB1, TPP1, TRIM59, TSNAX, TSPAN13, TTC14, TTC39A, TTC39B, TUBGCP3, TWIST1, UAP1L1, UBL3, UPF3A, WASH5P, WDR26, WDR44, WIPI1, ZFP36L2, ZNF678
